Organism: Homo sapiens
Source: Enrichr library LINCS L1000 CRISPR KO Consensus Sigs
Set type: genes differentially expressed after knockdown, knockout, mutation or overexpression of the named gene
Resource: https://maayanlab.cloud/sigcom-lincs/#/Download

Up-regulated or higher (242):
MT1G, MSLN, MMP9, MEIS1, NOTCH2NLA, CCL19, LRRC15, SERPINA1, TMEM123, RAD23B, CRLF1, SELL, FAM120A, NT5DC2, RRS1, MYBL1, THBS2, VTCN1, GREM1, LOXL2, PCNA, SERPINA3, TRPS1, PEG3, SPTSSA,
SFRP1, AKT3, PPM1H, DHFR, HLF, FUS, RARRES1, MYH10, RGS4, SNAP25, PTX3, SPOCK1, CXCL13, GNAQ, APEX1, COL4A5, ATP7B, DLK1, ADORA2B, MMP11, MT1H, MS4A1, DDX10, ATP6V0E2, CTSB,
GNAS, NDRG2, ZNF160, AFP, DKK1, ITPA, AMPD3, CD44, NUSAP1, CREB3L2, SVIL, IKZF1, TMEM131L, SOX9, CD4, CLNS1A, IGSF6, TSEN2, RCN2, IRAK3, GINS1, MICAL2, ZNF721, TSPYL4, HPRT1,
DCT, PRR11, SKP2, LDOC1, TMX4, GOLGA8A, SLC25A6, FST, ASGR2, SEPHS1, GAMT, PDIA3, GAS1, RBM3, TUBA1A, IKBKE, KRT7, NELFCD, EXPH5, FN1, SLC25A37, TNC, PSRC1, ZNF512B, ASB13,
MAMLD1, P4HTM, ACTA2, NID1, NAV2, LMNB2, SLC6A14, TSPAN4, TMEM230, MT1X, PLOD2, BIRC2, DPYD, NUCKS1, MPHOSPH8, CD55, RAI14, ATP8B1, CLDN8, KRT18, DSP, NFIB, COL10A1, RNF130, F2R,
DICER1, ATP5F1E, MTERF3, PCYOX1L, NPIPB3, TRMT2B, UBR7, SPHK1, COL5A2, GABRP, MAGEA6, ITIH2, C3, CCL21, HACD1, EIF2D, CLDN3, SPARC, ATP1A1, MAVS, RFTN1, KCNN4, ACTN1, HAL, MPZL2,
LGALS2, MTA1, SEC23A, ABHD2, PLEKHB1, THBS1, RIPOR2, NBPF10, BPIFA1, PSIP1, MCM4, G3BP1, DEK, KRT8, NEBL, HMGB1, CCDC47, FDX1, ZNF652, PCLAF, FEZ2, EEF2, LSM5, HNRNPA3, MT2A,
SOCS5, ATP8B4, TPX2, ZW10, ASPN, UBE2C, PHF20, PDGFC, MAGEA3, ADARB1, PLCB4, MAGED1, SLC5A6, OXA1L, CPS1, LRRC8D, DCPS, ALB, MT1HL1, TLK2, HMGB2, AHSG, CHGB, ATRN, ZNF91,
CHPT1, SLC23A2, CCN1, SH3BGRL, PYGB, CHIT1, KRT81, SCGB2A1, OXCT1, TYMS, SH3BP4, PKIG, CXCL9, SS18L1, IRS2, TF, F5, SORBS2, SMC1A, IMPDH2, GMDS, MUC5B, PACSIN2, TKT, ADGRE1,
ESD, KIF20A, CCNA2, SRD5A1, PTDSS1, PAK3, SLC26A2, ANP32E, COL5A1, ERGIC3, HACD2, GTF2H3, MAGEA12, SORL1, AKR7A2, NAAA, PLXNC1

Down-regulated or lower (247):
ABCB1, ABCG2, ACKR3, ACTA1, ACTC1, ADIRF, AK1, AKR1B10, AKR1C1, AKR1C2, AKR1C3, AMDHD2, ANOS1, AOC1, APOBEC3G, APOL1, AQP1, AQP3, ARAP2, ARPC5L, ASS1, ATF3, ATP1A2, BAMBI, BCL3,
BHLHE41, C1QA, C1QB, CA2, CACNA2D2, CASP10, CAV1, CCL13, CCL4, CCN3, CCND2, CD34, CD38, CD69, CDKN1A, CEACAM6, CEBPZ, CFB, CFD, CHAC1, CHRDL1, CLEC2B, CLEC3B, CLIC2, COX7A1,
CPM, CRCT1, CREM, CRYAB, CSRP2, CTSZ, CX3CR1, CXCL14, CXCL5, CYB5A, DDIT3, DDX60, DENND1B, DES, DIPK1A, DNAJB6, DNAJB9, DPP4, DUSP5, EDNRB, EGLN3, EGR1, EHD2, EIF1AY, EIF5,
EMCN, EMP2, ENPP4, FABP4, FAM107A, FGFBP1, FOXF1, FRZB, FUT8, G0S2, GADD45A, GATM, GBP2, GIMAP4, GJA1, GNG11, GPM6B, GPRC5B, GPX3, GRN, GSDMB, GSTP1, GUK1, GZMA, GZMH,
HBP1, HERC5, HERC6, HMGCS1, HMOX1, HOPX, HSPA1A, HSPA2, HSPA6, HSPB8, IFI27, IFI44, IFI44L, IFIT1, IFIT3, IGFBP4, IRF1, IRF7, ISCU, ISG15, ISG20, ITGA6, ITM2C, IVL, KIF1A,
KIF2A, KLK10, KLK11, KRT16, KRT20, LAMP3, LGALS4, MALL, MAN1A1, MAOA, MAP4K4, MECOM, MEF2C, MGLL, MMP10, MPPED2, MS4A4A, MVP, MX1, MYH11, NAMPT, NDNF, NDRG1, NECTIN3, NES,
NMRK1, NPRL2, NUDT4, NXT2, OAS1, OASL, OLFML3, P2RY14, P3H2, PARP8, PDE2A, PDLIM1, PFKFB3, PGGHG, PLA2G2A, PLAAT3, PLTP, PMAIP1, PPM1A, PPP1R16B, PPP1R3C, PPP2R2B, PRF1, PRKD2, PROCR,
PTGIS, PTP4A3, RAB8A, RAB9A, RASIP1, REEP1, RELB, RGS2, RGS5, RNASE1, RSAD2, RTN2, S100A7, S100A8, S100A9, S100P, SAMSN1, SCD, SCRG1, SCUBE2, SELE, SELENOW, SLC12A2, SLC14A1, SLC25A46,
SLC2A5, SLC30A1, SLC39A8, SLC3A1, SLC4A4, SLC7A5, SLC7A8, SMAP1, SOWAHC, SPARCL1, SPINK1, SPON1, SPP1, SPRR2B, SPRY1, SQSTM1, SST, SYNPO, TARP, TENT5C, TFPI, TFPI2, TGFBR2, THBS4, TIMP4,
TM4SF1, TMEM47, TNFRSF21, TNNC1, TNNT1, TPBG, TPSAB1, TPSB2, TSPAN7, TSPAN8, TTC39A, TTN, TXNDC9, TYROBP, UBE2L6, UPP1, VAMP8, VCAM1, VWF, WDR26, XCL1, YPEL5

Gene set: FGG
